Gene set: CPC006 VCAP 6H-mk-0591-80.0
Species: Homo sapiens
Database: Enrichr library LINCS L1000 Chem Pert
Set type: genes differentially expressed after treatment with a drug or compound
Resource: https://clue.io/

Up-regulated or higher (39):
EIF4B BATF AMDHD2 KBTBD11 PRB1 AMZ2 DSG2 ERLIN1 FBXO9 C5 OR2W1 CLCN7 CLEC4A HSPH1 NAXD ABL1 CLTA MELK CFAP45 HOMER2 ASPH HADHA DNTTIP2 RAB11B LAX1
L1CAM CBFA2T2 LOXL1 AKR1C3 PTK2B CA12 ING1 CCDC144A ADH5 KLK10 APOE ARHGAP28 NOTCH1 AAK1

Down-regulated or lower (12):
- ACSBG1 (acyl-CoA synthetase bubblegum family member 1)
- AKTIP (AKT interacting protein)
- BCAR3 (BCAR3 adaptor protein, NSP family member)
- BCL7A (BAF chromatin remodeling complex subunit BCL7A)
- BHLHE40 (basic helix-loop-helix family member e40)
- C1orf54 (chromosome 1 open reading frame 54)
- CEP135 (centrosomal protein 135)
- CTNND1 (catenin delta 1)
- GRM1 (glutamate metabotropic receptor 1)
- MTERF3 (mitochondrial transcription termination factor 3)
- NRXN2 (neurexin 2)
- PANX1 (pannexin 1)
